Set: AKT1 ACTIVEMUTANT MOUSE GSE9484 SAMPLE 2055
Species: Mus musculus
Database: KEA3, kinase perturbations GEO library
Content: genes that change after a single kinase is perturbed (GEO study)

Genes (370):
Slc22a30, Ndufs3, Angptl3, Ces2c, Atp5f1a, Ndufb8, Tmem205, Mpc1, Csad, Cyp7b1, Sord, Cyc1, Ces1e, Hsd17b11, Rpl22, Ppia, Tst, Cdo1, Gstm1, Akr1c13, Uqcr11, Thrsp, Pgm2, Abcd3, Atp5me,
Pgrmc1, Gjb1, Haao, Eif1, Cox6a1, Fasn, Hpgd, Hibadh, Ndufa13, Ndufa2, Bcap31, Ndufb3, Gpt, Apob, Naca, Acat2, Dhrs1, F12, Akr1a1, Fdps, Hamp, Gpt2, Cryz, Hsd3b6, Acox2,
Gsta2, Slc47a1, Cers2, Akr1c6, Apoc4, Uqcrb, Dstn, Dio1, Atp5f1d, Bhmt, Creg1, Hsd17b4, Alad, Stmp1, Ndufv3, Cox6c, Gclc, Adh1, Ephx1, Ndufc2, Ces2a, Ubc, Ftcd, Cisd1, Apoc1,
Hmgcs1, Hadh, Ptprd, Mid1ip1, Itm2b, Qdpr, H2ac18, Mdh1, Sdhb, Hnrnpu, Sec14l2, Ndufa1, Rabac1, Lipc, Me1, Etfdh, Ephx2, Echs1, Trp53inp2, Msrb1, Sult1b1, Hsd3b5, Tdo2, Psmb7, Ndufb5,
Mpc2, Reep6, Zfp36l1, Scd1, Cebpa, Sc5d, Otc, Tmbim6, Bckdhb, Cyp2j5, Adi1, Pygl, Adh4, Sucnr1, Gk, Gstk1, Ttc36, Apoc3, Slco1b2, Akr1c14, Acss2, Ftl1, MARC2, Nrep, Cyp2d10,
Leap2, Cyp1a2, Lyz1, Uqcrc2, Nudt7, Uqcrc1, Herpud1, Ndufb11, Ghr, Btg1, Hsd11b1, Pecr, Atp5mk, Gsta3, Cyp4a12a, Rgn, Sec14l4, Ndrg2, Serpina3k, Fdx1, Nsdhl, Cox6b1, Cyp2a5, Ndufv1, Cyp2c29,
Bhmt2, Bkgd, Fabp2, Apoh, Slc35d1, Gpam, Ugt1a10, Slc25a5, Cox5a, Ttc39c, Bnip3, Ca3, Aox3, Ndufb6, Apoa4, Got2, Pebp1, Dcn, Ppp2r5a, Atp5f1e, Akr1d1, Mmd, Lect2, Sdha, Hsd3b7,
Fmo5, Abcc2, Aldh2, Gsta1, Slc25a3, Gpx4, Acat1, Esd, Chchd2, Psma4, Oaz1-ps, Etfa, Keg1, Idh1, H2bc13, Psap, Aldh1a7, Hagh, Fdft1, Pah, Dclre1a, Aldh6a1, Atp5mf, Acadm, Ddt,
Pnpo, Akr1c20, Nipsnap1, Gstt1, Selenbp1, Serpinf1, Nr1h4, Serpina1b, Cmbl, Ugt2a3, Cox7a2, Plpp3, Dgat2, Eif4a2, Sod2, Cyp3a25, Prdx5, Krt8, Cat, Ei24, Msmo1, Slc40a1, Higd2a, Pipox, Micos10,
Cyp27a1, Hspa1b, Ugt2b34, Gm5526, Park7, Mia2, Cyp2c68, Rdh7, Ces1f, C6, Slc19a2, Tsc22d1, Gsta4, Serpina6, Acaa2, Methig1, Ndufb4, Cyp4v3, Cyb5a, Serpina12, Cd1d1, Psmc2, Agmat, Fads1, Aldh1l1,
Cyp4f14, Idi1, Atp5mc3, H2bc4, Tm7sf2, Gulo, Ndufb10, Ces1c, Gstz1, Ugt2b5, Tlcd4, Fmo1, Atp5pb, Cyb5b, Hint3, Stard10, Txn1, Gstp1, Rps27l, Fah, H3f5, Aldh1a1, Cyp2d9, Myl6, Tmt1a,
Cox4i1, Tle5, Hamp2, Ndufs5, Atp5po, Pxmp2, Rpl10, Pgk1, Gamt, Akr1c12, Cyp2c50, Atp5f1b, Bckdha, Gm12481, Glud1, Srebf1, Gm10221, Chchd10, Ces1g, Sptssa, Sardh, Dusp1, Edf1, Aadac, Atp5pf,
Hint2, Abat, Cideb, Dmgdh, Upb1, Mug1, C1qbp, Pex7, Prdx6, Mug3-ps, Dcxr, Nat8f2, Dnaja1, Clec2d, Ces1d, Ndfip1, Cyb5r3, Lamp1, Serpina1a, Cyp2c23, Acsl1, Aco1, Pon1, Morf4l1-ps1, Iscu,
Atp6v0c, Abcg2, Elovl3, Mbl2, Oat, Lactb2, Cyp2c54, Rnf181, Cox5b, Ces3b, Cyp2a12, Hba-a2, Ndufv2, Aadat, Cd81, Hhex, Ugt2b1, Pm20d1, Oaz1, Sar1b, Acaa1b, Dynll2, Ptms, Tlcd2, Hspa8,
Dcaf11, Adh5, Aldh3a2, Ndufa6, Blvrb, Hsd17b10, Ndufb9, Prodh, Chpt1, Amy1, Akr7a5, Gck, Hsd3b3, Pex11a, Nit2, Atp5pd, Mbnl1, Inmt, Igfbp4, Abcc3
